# CRCGN015_MCF10A_48H:L12

Organism: Homo sapiens
Source: Harmonizome dataset Carcinogenome Chemical Perturbation Carcinogenicity Signatures
Set type: small molecule perturbation
Association: gene-small molecule perturbation associations by differential expression of gene following small molecule perturbation
Measurement: gene expression by L1000 assay

resorcinol 10.81 um perturbation at 48 h in MCF10A (Carcinogenome)

Increased expression (2):
- C2CD5 (C2 calcium dependent domain containing 5)
- RRS1 (regulator of ribosome synthesis 1)

Decreased expression (7):
- KRT14 (keratin 14)
- HSPA1A (heat shock protein family A (Hsp70) member 1A)
- S100A8 (S100 calcium binding protein A8)
- DUSP6 (dual specificity phosphatase 6)
- JMJD6 (jumonji domain containing 6, arginine demethylase and lysine hydroxylase)
- RBM34 (RNA binding motif protein 34)
- KRT7 (keratin 7)
